Set: Androgens Modulation H3K27Me3 Granulosa GSE152727 1
Species: Mus musculus
Database: Enrichr library RNAseq Automatic GEO Signatures Mouse
Study: GSE152727
Set type: genes differentially expressed between conditions of a GEO RNA-seq study

Up-regulated or higher (250):
Pla2r1, Prkca, Cxxc4, Tdrp, Cat, Sh3bp5, Gata3, Camk2g, Grn, Dipk2a, Igf2r, Tpgs2, Gm7694, Lgals1, Abcc5, Flnb, Bcar1, Cntnap2, Hmgcs2, Gclm, Sptbn1, Cpox, Otud6b, Serpinb9b, Gm11843,
Egr1, Tinagl1, Zfp791, Fbxo21, Tle3, Rnd3, Fzd1, Perp, Mcub, Enpp5, Col4a5, Slc30a1, Esd, Plxnc1, Esr2, Cldnd1, Ska2, Slco2a1, Dmrta1, Trabd2b, Atp2b1, Abca9, Tmtc2, Cnmd, Sun2,
Nid1, Igfbp2, Spty2d1, Tbl1xr1, Klrg2, Prickle2, Abcd1, Ephx1, Ubr5, Igsf3, Abca6, Smad9, Pop4, Gpnmb, Pir, Gm21680, Btbd3, Speer4b, Spry2, Cpxm1, Maoa, Sgsh, Trim2, Nrn1, Trank1,
Stc2, Siae, Smad6, Gm14288, Tbl1x, Plppr5, Golim4, Ass1, Jam2, Rhox12, Kctd9, Tubb2a, Ftl1, Txnrd1, Fgfr3, Fth1, Fhdc1, Atg16l2, Gm21698, Pcyt1a, Lypd8, Tcaf2, Knstrn, Mab21l3, Fbn1,
Ryr2, Angpt2, Snx30, Cyb5a, Antxr1, Stat1, Efemp1, Efnb1, Atp1b1, Ddit4l, Abca3, Rnf213, Selenoh, Irgm1, Sulf1, Gm2223, Dlk1, Gm5862, Pgrmc1, Zfp704, Add3, AC152063.15, Ccnb2, Arrdc4, Nectin2,
Flnc, Cryab, Pgr, Ermp1, Cadm1, Srxn1, Abca8b, Selenow, Itpkb, Myo5c, Lgr6, Etl4, Epb41l4b, Akr1b8, Lpl, G6pdx, Slc48a1, Slc26a11, Itpripl2, Anpep, Plau, Syk, Man1a, Ntf3, Rbbp7,
2610008E11Rik, Mdn1, Bmp2, Gcnt4, Adam9, Pja2, Cap2, Abcc1, Sort1, Phldb2, Maged2, Angptl2, Nid2, Nfe2l2, Hmox1, Pdgfd, Dab2, Kitl, Dcaf12l1, Prkar2b, Akap5, Akap12, Trib2, Dlg5, Tmsb4x,
Rbm12b1, Dusp4, Cpne2, Unc5b, Nqo1, Ecm1, Arhgap17, Lgals9, H2az2, Fzd7, Trf, C1qtnf1, Afdn, Bpifb4, Rras2, Mgst2, Ccbe1, Cachd1, Wls, Col16a1, Arl5a, Gm1979, Kank1, 1110032F04Rik, Gm8113,
Fn1, Cxcl12, Ogdhl, Hacd4, AC244694.1, Ap2a2, Atg12, Galm, Sema3e, Shtn1, Pcx, Tcaf1, Col4a6, Vegfd, Aldh3a2, Lxn, Gm17641, Thsd4, Erlin1, Gask1b, Stard10, Zbtb8b, Rbmx, Sorl1, Ptprn,
Chst15, Cdh2, Tdrd5, Slitrk4, Tor4a, Greb1l, Zc3hav1l, Stim1, Gm9531, Alas1, Mbtps1, Dsg2, Inha, Nceh1, Arhgef5, Nrp1, Ly6e, St14, Naip1, Stard8, Speer4a3, St3gal2, Atoh8, Angptl4, Tuft1

Down-regulated or lower (250):
1110002E22Rik, Aacs, Abcb1b, Abcg1, Acaca, Ace, Acly, Aco1, Acsl3, Acsl4, Acss2, Adamts16, Adamts4, Adarb1, Adora1, Aicda, Akr1cl, Aldh1l1, Ammecr1, Angpt1, Ank2, Apol6, Arhgap20, Arhgef10l, Dok1,
Atg9b, Atp1a3, Atxn7l1, Bex3, Bmp4, Bnip3, Brinp2, Bst2, C77370, Camk2d, Castor2, Cblb, Ccn4, Cdc42ep1, Cers5, Chrnb1, Cnnm4, Cnot12, Col18a1, Cp, Ctsf, Cyb5b, Cyp51, Dbi, Dhcr24,
Dhcr7, Dnah9, Dnajc5, Dok7, Dpysl5, Dusp18, Dyrk2, Ebp, Echdc1, Echs1, Eeig2, Efcab3, Efhd1, Elmo1, Elovl5, Enah, Enpp6, Epb41l1, Ephx2, Eps8, Erg28, Eya2, Fads1, Fads2, Fam110a,
Fam171a2, Fam222a, Fam78a, Fasn, Fdft1, Fdps, Fmnl3, Fmo2, Foxo3, Gadd45a, Gale, Gdnf, Ghr, Gpam, Gpr176, Gpr20, Gsg1l, H1f0, H2-K1, Has2, Hif1a, Hip1r, Hmgcr, Hmgcs1, Hs3st1,
Hsd17b12, Hsd17b7, Hsd3b1, Htra1, Ice1, Idi1, Ifitm1, Insig1, Isyna1, Itga1, Kcnd2, Kcnk3, Kdm1b, Klc2, L3mbtl3, Lama1, Ldlr, Loxl3, Lpcat3, Lpin3, Lrrn1, Lss, Manf, Map2, Mical1,
Mmab, Mme, Mmp2, Msmo1, Mthfd2, Mvd, Mvk, Myo1e, Naalad2, Nab1, Ndrg1, Nedd9, Nexn, Niban1, Nos2, Nox4, Nrbp2, Nsdhl, Nsmce3, Nuak1, Nucb2, Olfml2b, Pacsin1, Pank1, Pcdh7,
Pcsk9, Pcyt2, Pdlim4, Pdlim5, Pex13, Pgm5, Pgrmc2, Pik3c2a, Pitpnm2, Pla1a, Plekhd1, Plekhg4, Pmepa1, Pmvk, Pnpo, Porcn, Ppp1r16b, Ppp2r3a, Mbp, Prkcd, Prlr, Prrt4, Ptgds, Ptger2, Ptgis,
Ptms, Ptpre, Pus10, Rab31, Ramp1, Rdh11, Rel, Rgs12, Rims4, Rassf4, Rnf152, Rnf180, Rnf19a, Rnf19b, Rora, Cabp1, Saa3, Sash1, Sbk1, Scd1, Scd2, Sdc1, Sfrp4, Sgk1, Sgms2,
Shb, Slc16a11, Slc16a13, Slc25a1, Slc25a42, Slc26a2, Slc31a1, Slc35f6, Slc36a2, Slc38a5, Slc6a6, Slit1, Smpdl3b, Snapc1, Snx18, Acat2, Sobp, Sorbs1, Spsb1, Sqle, Srebf1, Srebf2, Stard4, Stau1, Stom,
Stxbp1, Syt7, Tcf7, Tecr, Tgfbi, Tgfbr3, Tlcd1, Tlcd2, Tle1, Tle2, Tm7sf2, Tmem135, Tmem229b, Tmem252, Tmem97, Tmod2, Tmx1, Trp53inp2, Tspan15, Tub, Ucp2, Zfp398, Zfp862-ps, Zhx3, Zpr1
